CPC014 PC3 6H-vorinostat-10.0
Homo sapiens, Enrichr library LINCS L1000 Chem Pert

Set type: genes differentially expressed after treatment with a drug or compound
Resource: https://clue.io/

Up-regulated or higher (186):
TAF9B, PLSCR1, REX1BD, BBIP1, GOLGA2, GADD45A, BFSP2, GYG2, ETV2, CCNA1, BCL7C, CCL8, HFE, COCH, P2RY2, GTF2E2, NRSN2, COPS8, APOE, CCND2, CCDC144A, NRG1, HEG1, PNLIPRP2, CREG1,
ANXA11, COPS7B, ANGPTL2, GYS1, IDH3A, AURKB, DDR1, MARF1, COL1A1, CCND1, C6orf62, ADCK2, DTX2, CRISP1, EXOG, HIC2, PGRMC1, IGHM, HLA-DRA, BCL7A, TAF7L, GNAI3, CYP2A6, CHRDL1, ACKR4,
KIF18B, CD58, HSPH1, CTNNA1, PTMA, ARHGAP28, GJB5, PRCP, DNAH3, GINS3, ITGA4, CNNM3, ZNF451, TMEM230, CLU, CD8B, MTERF3, BNIP3, AHCYL2, CDC14B, TMEM97, DRD1, KIF3B, EMG1, CPS1,
MELK, DHX38, BIN3-IT1, FERMT2, PTPRF, ADH5, FBXL14, ARF6, C1QA, DMTN, SPIDR, CAV1, DDX52, CEACAM1, RETREG2, HDAC6, AP2B1, BMP15, ELK1, KAT7, GRK6, PRY, ALDH7A1, RTN3, ARID1A,
ISOC1, GNAQ, C11orf71, DR1, PTK2B, DNTTIP2, CYLD, BET1, ALG8, AKR1C2, APOA1, CACNA1D, TCP11L1, AAK1, NUP188, CDK13, BAP1, ZNF586, ANAPC5, PSIP1, PLS1, UBE2C, ANKRA2, ADGRB2, ABR,
ACLY, NFIB, TSR3, PLPBP, MIA2, ITGA10, CA4, FCGR2C, CD164, LAMA3, CA12, CACNB2, SNHG20, ACOT9, CDKN2A, LAP3, ACADL, PAGR1, CIAPIN1, IL17RC, DHRS12, MAP3K12, ZNF813, NAXD, RARB,
CORO1A, ZNF329, HTR5A, CEP68, EDA, FKBP15, CD4, GOLGA1, NOTCH1, CRYGA, ENSA, GNB5, GABBR1, APBB2, CALCRL, CHMP4A, CA5BP1, SNTB2, EDEM3, CD68, SEC61A2, CDC42, IGFBP1, APMAP, THAP12,
ENPP1, CD3E, NR3C1, FBXO24, HES1, MAP2K5, DNMT3L, PROS1, CCKBR, FBXL12, KAZN

Down-regulated or lower (76):
- ZC2HC1C (zinc finger C2HC-type containing 1C)
- GPHN (gephyrin)
- TRPV6 (transient receptor potential cation channel subfamily V member 6)
- ATXN7L1 (ataxin 7 like 1)
- ENSA (endosulfine alpha)
- SH3BP5 (SH3 domain binding protein 5)
- ASGR1 (asialoglycoprotein receptor 1)
- NRAS (NRAS proto-oncogene, GTPase)
- DDX43 (DEAD-box helicase 43)
- HFE (homeostatic iron regulator)
- KRT16 (keratin 16)
- KCNA6 (potassium voltage-gated channel subfamily A member 6)
- DHX29 (DExH-box helicase 29)
- LYRM1 (LYR motif containing 1)
- TRIO (trio Rho guanine nucleotide exchange factor)
- BBS4 (Bardet-Biedl syndrome 4)
- PRR14L (proline rich 14 like)
- CAB39 (calcium binding protein 39)
- GLRX2 (glutaredoxin 2)
- XPNPEP1 (X-prolyl aminopeptidase 1)
- ARL2BP (ARF like GTPase 2 binding protein)
- PTPRK (protein tyrosine phosphatase receptor type K)
- ZNF287 (zinc finger protein 287)
- NIPSNAP1 (nipsnap homolog 1)
- CLASRP (CLK4 associating serine/arginine rich protein)
- FRMPD4 (FERM and PDZ domain containing 4)
- CEP76 (centrosomal protein 76)
- FBN1 (fibrillin 1)
- NUSAP1 (nucleolar and spindle associated protein 1)
- ALX3 (ALX homeobox 3)
- EIF4A1 (eukaryotic translation initiation factor 4A1)
- JMJD6 (jumonji domain containing 6, arginine demethylase and lysine hydroxylase)
- BAD (BCL2 associated agonist of cell death)
- S100A13 (S100 calcium binding protein A13)
- GABRR2 (gamma-aminobutyric acid type A receptor subunit rho2)
- CSPG5 (chondroitin sulfate proteoglycan 5)
- BHLHE40 (basic helix-loop-helix family member e40)
- DCAF7 (DDB1 and CUL4 associated factor 7)
- BMP4 (bone morphogenetic protein 4)
- CLN5 (CLN5 lysosomal BMP synthase)
- NUP133 (nucleoporin 133)
- H3C8 (H3 clustered histone 8)
- CASP3 (caspase 3)
- RUVBL1 (RuvB like AAA ATPase 1)
- PHKB (phosphorylase kinase regulatory subunit beta)
- DNAH17 (dynein axonemal heavy chain 17)
- NTRK2 (neurotrophic receptor tyrosine kinase 2)
- DKK3 (dickkopf Wnt signaling pathway inhibitor 3)
- TMCO1 (transmembrane and coiled-coil domains 1)
- FHL2 (four and a half LIM domains 2)
- PCM1 (pericentriolar material 1)
- PRR15L (proline rich 15 like)
- DNM2 (dynamin 2)
- METRN (meteorin, glial cell differentiation regulator)
- HLA-DMA (major histocompatibility complex, class II, DM alpha)
- ASMTL-AS1 (ASMTL antisense RNA 1)
- GSPT2 (G1 to S phase transition 2)
- DMAC2L (distal membrane arm assembly component 2 like)
- ATP2A3 (ATPase sarcoplasmic/endoplasmic reticulum Ca2+ transporting 3)
- CHRNA5 (cholinergic receptor nicotinic alpha 5 subunit)
- ELK4 (ETS transcription factor ELK4)
- CLDN7 (claudin 7)
- PKIG (cAMP-dependent protein kinase inhibitor gamma)
- DAXX (death domain associated protein)
- ATP6V1C1 (ATPase H+ transporting V1 subunit C1)
- RFX5 (regulatory factor X5)
- ARHGAP44 (Rho GTPase activating protein 44)
- EXOSC4 (exosome component 4)
- CDK5RAP3 (CDK5 regulatory subunit associated protein 3)
- ELAVL1 (ELAV like RNA binding protein 1)
- ARHGAP32 (Rho GTPase activating protein 32)
- DNAJC4 (DnaJ heat shock protein family (Hsp40) member C4)
- HCG4B (HLA complex group 4B)
- MAPKAPK2 (MAPK activated protein kinase 2)
- IFNA2 (interferon alpha 2)
- DDX3X (DEAD-box helicase 3 X-linked)
